Organism: Mus musculus
Source: Enrichr library HDSigDB Mouse 2021
Set type: gene signatures collected for Huntington's disease research
Resource: https://www.hdinhd.org/

Genes (141):
- Eya1 (EYA transcriptional coactivator and phosphatase 1)
- Il4 (interleukin 4)
- Tmbim1 (transmembrane BAX inhibitor motif containing 1)
- Naaladl1 (N-acetylated alpha-linked acidic dipeptidase-like 1)
- Snapc2 (small nuclear RNA activating complex, polypeptide 2)
- Rtp1 (receptor transporter protein 1)
- Alkbh6 (alkB homolog 6)
- Obp2a (odorant binding protein 2A)
- Cyp1a2 (cytochrome P450, family 1, subfamily a, polypeptide 2)
- Tnnt2 (troponin T2, cardiac)
- Pex19 (peroxisomal biogenesis factor 19)
- Mindy4 (MINDY lysine 48 deubiquitinase 4)
- Cmtm5 (CKLF-like MARVEL transmembrane domain containing 5)
- Tcta (T cell leukemia translocation altered gene)
- Mst1r (macrophage stimulating 1 receptor (c-met-related tyrosine kinase))
- Pxmp2 (peroxisomal membrane protein 2)
- H2bc14 (H2B clustered histone 14)
- Lman2 (lectin, mannose-binding 2)
- Gprin2 (G protein regulated inducer of neurite outgrowth 2)
- Fscn2 (fascin actin-bundling protein 2)
- Cacna1c (calcium channel, voltage-dependent, L type, alpha 1C subunit)
- Ogg1 (8-oxoguanine DNA-glycosylase 1)
- Twist2 (twist basic helix-loop-helix transcription factor 2)
- Gjd4 (gap junction protein, delta 4)
- Spout1 (SPOUT domain containing methyltransferase 1)
- Insl3 (insulin-like 3)
- Tgm2 (transglutaminase 2, C polypeptide)
- Casp1 (caspase 1)
- Adamtsl5 (ADAMTS-like 5)
- Dnajb7 (DnaJ heat shock protein family (Hsp40) member B7)
- Rcsd1 (RCSD domain containing 1)
- H2bc15 (H2B clustered histone 15)
- Egr3 (early growth response 3)
- Tubg2 (tubulin, gamma 2)
- Cinp (cyclin dependent kinase 2 interacting protein)
- Pdcd1 (programmed cell death 1)
- Dnajb5 (DnaJ heat shock protein family (Hsp40) member B5)
- Fsd2 (fibronectin type III and SPRY domain containing 2)
- Smarce1 (SWI/SNF related BAF chromatin remodeling complex subunit E1)
- Cebpe (CCAAT/enhancer binding protein epsilon)
- Chrac1 (chromatin accessibility complex 1)
- H2bc12 (H2B clustered histone 12)
- Lmx1a (LIM homeobox transcription factor 1 alpha)
- Rab6a (RAB6A, member RAS oncogene family)
- Aire (autoimmune regulator)
- Triobp (TRIO and F-actin binding protein)
- Sgca (sarcoglycan, alpha (dystrophin-associated glycoprotein))
- Siral2 (SIR2 antiphage like 2)
- Kcnh1 (potassium voltage-gated channel, subfamily H (eag-related), member 1)
- Golm2 (golgi membrane protein 2)
- Ap2a1 (adaptor-related protein complex 2, alpha 1 subunit)
- Inmt (indolethylamine N-methyltransferase)
- Slc25a34 (solute carrier family 25, member 34)
- Kcnk7 (potassium channel, subfamily K, member 7)
- Htra2 (HtrA serine peptidase 2)
- Plch2 (phospholipase C, eta 2)
- Igflr1 (IGF-like family receptor 1)
- Mypn (myopalladin)
- Pip4k2a (phosphatidylinositol-5-phosphate 4-kinase, type II, alpha)
- Krt222 (keratin 222)
- Nelfcd (negative elongation factor complex member C/D, Th1l)
- Kcnc2 (potassium voltage gated channel, Shaw-related subfamily, member 2)
- Gls2 (glutaminase 2 (liver, mitochondrial))
- Cfap65 (cilia and flagella associated protein 65)
- Hsf4 (heat shock transcription factor 4)
- H2bc18 (H2B clustered histone 18)
- Nxph4 (neurexophilin 4)
- Ccn1 (cellular communication network factor 1)
- Iffo2 (intermediate filament family orphan 2)
- Prkag3 (protein kinase, AMP-activated, gamma 3 non-catalytic subunit)
- Slc66a2 (solute carrier family 66 member 2)
- Rbm5 (RNA binding motif protein 5)
- Klk6 (kallikrein related-peptidase 6)
- Obp2b (odorant binding protein 2B)
- Plxnb2 (plexin B2)
- Ift140 (intraflagellar transport 140)
- H2bc6 (H2B clustered histone 6)
- Ehd1 (EH-domain containing 1)
- Cyp1a1 (cytochrome P450, family 1, subfamily a, polypeptide 1)
- Clta (clathrin light chain A)
- Preb (prolactin regulatory element binding)
- Herc2 (HECT and RLD domain containing E3 ubiquitin protein ligase 2)
- Dusp13
- Pou2af1 (POU domain, class 2, associating factor 1)
- Il1f10 (interleukin 1 family, member 10)
- Ttll9 (tubulin tyrosine ligase-like family, member 9)
- Acsf3 (acyl-CoA synthetase family member 3)
- Lgals6 (lectin, galactose binding, soluble 6)
- Tubg1 (tubulin, gamma 1)
- Trappc3l (trafficking protein particle complex 3 like)
- Itgb2l (integrin beta 2-like)
- Eif4a2 (eukaryotic translation initiation factor 4A2)
- H2bc21 (H2B clustered histone 21)
- Simc1 (SUMO-interacting motifs containing 1)
- Mrpl40 (mitochondrial ribosomal protein L40)
- Prr22 (proline rich 22)
- Adgrg5 (adhesion G protein-coupled receptor G5)
- Mlph (melanophilin)
- Foxe3 (forkhead box E3)
- Ube2z (ubiquitin-conjugating enzyme E2Z)
- Rps6ka4 (ribosomal protein S6 kinase A4)
- Srf (serum response factor)
- Arhgef16 (Rho guanine nucleotide exchange factor 16)
- Pkd2l2 (polycystic kidney disease 2-like 2)
- Mst1 (macrophage stimulating 1 (hepatocyte growth factor-like))
- Pde6d (phosphodiesterase 6D, cGMP-specific, rod, delta)
- Fpr1 (formyl peptide receptor 1)
- Wdr1 (WD repeat domain 1)
- Ccl17 (C-C motif chemokine ligand 17)
- Ring1 (ring finger protein 1)
- Rps6kl1 (ribosomal protein S6 kinase-like 1)
- Hdgf (heparin binding growth factor)
- Nlrp3 (NLR family, pyrin domain containing 3)
- Snn (stannin)
- Asb15 (ankyrin repeat and SOCS box-containing 15)
- Aplp2 (amyloid beta precursor-like protein 2)
- Vnn1 (vanin 1)
- Trmt61a (tRNA methyltransferase 61A)
- Purb (purine rich element binding protein B)
- Tapbp (TAP binding protein)
- Syt12 (synaptotagmin XII)
- Ncdn (neurochondrin)
- Trmt10a (tRNA methyltransferase 10A)
- Ephb4 (Eph receptor B4)
- Snx17 (sorting nexin 17)
- Id3 (inhibitor of DNA binding 3)
- Mrpl24 (mitochondrial ribosomal protein L24)
- Hcn2 (hyperpolarization-activated, cyclic nucleotide-gated K+ 2)
- Flywch2 (FLYWCH family member 2)
- Dok2 (docking protein 2)
- Mmp25 (matrix metallopeptidase 25)
- Shisa2 (shisa family member 2)
- Mcf2l (mcf.2 transforming sequence-like)
- Cirbp (cold inducible RNA binding protein)
- Ttll10 (tubulin tyrosine ligase-like family, member 10)
- Tspan32 (tetraspanin 32)
- Tmprss5 (transmembrane protease, serine 5 (spinesin))
- Klk1b3 (kallikrein 1-related peptidase b3)
- Glipr2 (GLI pathogenesis-related 2)
- Trpv1 (transient receptor potential cation channel, subfamily V, member 1)
- Mboat1 (membrane bound O-acyltransferase domain containing 1)

Set: Genes Up-Regulated In HD Neurons Treated With ZFP-A Vs Control GSE127821
Study: GSE127821
